Organism: Homo sapiens
Source: Harmonizome dataset LINCS L1000 CMAP Signatures of Differentially Expressed Genes for Small Molecules
Set type: small molecule perturbation
Association: gene-small molecule associations by differential expression of gene following small molecule perturbation
Measurement: gene expression by L1000 assay

Increased expression (121):
1060P11.3 AARS1 ABCB6 ACOX2 ADAM9 AHCYL2 AKR1B10 AKR1C1 AKR1C2 AKR1C3 ALOX5AP ASNS ASS1 ATF4 BLVRB BPGM BSG BTG1 C1QA CA1 CA12 CARS1 CBS CCPG1 CD14
CD55 CEBPA CEBPG CHAC1 CKAP4 CP CSTA CTH CTSL DDIT3 DDIT4 DDX3Y DNAJB2 DNAJB9 EIF1AY EIF4EBP1 EPHX1 ERBB3 FBN2 FCGBP FOXO3 FTH1 FXYD3 GAB2 GARS1
GCLC GFPT1 GLRX GRB10 GSDMB GSTA4 HERPUD1 HLA-B HLA-G HMOX1 IFI27 IFRD1 IGFBP2 INHBE KDM5D KLF4 LGALS3 LRRC8D MARS1 MB ME1 MVP MX1 NEAT1 NUCB2
NUPR1 OGT PAPSS2 PCK2 PCSK1N PDZK1IP1 PHGDH PLCE1 PLD3 PPFIBP2 PRUNE2 PSAT1 PYCR1 RAB11FIP1 RABAC1 RAP1GAP RETREG1 RGCC RNF187 RPS4Y1 SARS1 SEL1L3 SELENBP1 SELENOP SERPINA1
SHMT2 SLC3A2 SLC67A1 SLC7A11 SLC7A5 SQSTM1 STC2 TARS1 TBCB TPD52L1 TPP1 TRAPPC6A TRIB3 TSC22D3 TSKU VEGFA WARS1 XBP1 XPOT YARS1 ZNF277

Decreased expression (135):
- ACAT2 (acetyl-CoA acetyltransferase 2)
- ALCAM (activated leukocyte cell adhesion molecule)
- ARL6IP1 (ARL6 interacting reticulophagy regulator 1)
- ATAD2 (ATPase family AAA domain containing 2)
- AURKA (aurora kinase A)
- AURKB (aurora kinase B)
- BIRC5 (baculoviral IAP repeat containing 5)
- BLM (BLM RecQ like helicase)
- BUB1 (BUB1 mitotic checkpoint serine/threonine kinase)
- CBFB (core-binding factor subunit beta)
- CCN1 (cellular communication network factor 1)
- CCNA2 (cyclin A2)
- CCNB1 (cyclin B1)
- CCNE2 (cyclin E2)
- CDC25A (cell division cycle 25A)
- CDC42 (cell division cycle 42)
- CDCA4 (cell division cycle associated 4)
- CDCA8 (cell division cycle associated 8)
- CDKN3 (cyclin dependent kinase inhibitor 3)
- CENPA (centromere protein A)
- CENPF (centromere protein F)
- CENPN (centromere protein N)
- CEP55 (centrosomal protein 55)
- CKS2 (CDC28 protein kinase regulatory subunit 2)
- CLEC2B (C-type lectin domain family 2 member B)
- COL10A1 (collagen type X alpha 1 chain)
- CTNNAL1 (catenin alpha like 1)
- DDB2 (damage specific DNA binding protein 2)
- DHCR24 (24-dehydrocholesterol reductase)
- DLGAP5 (DLG associated protein 5)
- DNAJC9 (DnaJ heat shock protein family (Hsp40) member C9)
- DSCC1 (DNA replication and sister chromatid cohesion 1)
- DTL (denticleless E3 ubiquitin protein ligase adapter)
- EBP (EBP cholestenol delta-isomerase)
- ELK3 (ETS transcription factor ELK3)
- EXO1 (exonuclease 1)
- EXOSC9 (exosome component 9)
- FABP5 (fatty acid binding protein 5)
- FAM111A (FAM111 trypsin like peptidase A)
- FANCI (FA complementation group I)
- FEN1 (flap structure-specific endonuclease 1)
- G3BP1 (G3BP stress granule assembly factor 1)
- GATA2 (GATA binding protein 2)
- GGH (gamma-glutamyl hydrolase)
- GINS1 (GINS complex subunit 1)
- GINS2 (GINS complex subunit 2)
- GNG11 (G protein subunit gamma 11)
- GTSE1 (G2 and S-phase expressed 1)
- GUCY1A1 (guanylate cyclase 1 soluble subunit alpha 1)
- GUCY1B1 (guanylate cyclase 1 soluble subunit beta 1)
- HACD2 (3-hydroxyacyl-CoA dehydratase 2)
- HAT1 (histone acetyltransferase 1)
- HELLS (helicase, lymphoid specific)
- HES1 (hes family bHLH transcription factor 1)
- HJURP (Holliday junction recognition protein)
- HMGB1 (high mobility group box 1)
- HMGCS1 (3-hydroxy-3-methylglutaryl-CoA synthase 1)
- HMMR (hyaluronan mediated motility receptor)
- HPRT1 (hypoxanthine phosphoribosyltransferase 1)
- ID1 (inhibitor of DNA binding 1)
- IDI1 (isopentenyl-diphosphate delta isomerase 1)
- INSIG1 (insulin induced gene 1)
- KIF14 (kinesin family member 14)
- KIF18B (kinesin family member 18B)
- KIF20A (kinesin family member 20A)
- LDLR (low density lipoprotein receptor)
- LEPROTL1 (leptin receptor overlapping transcript like 1)
- LIG1 (DNA ligase 1)
- LMNB1 (lamin B1)
- LOXL1 (lysyl oxidase like 1)
- LSM3 (LSM3 homolog, U6 small nuclear RNA and mRNA degradation associated)
- LSM5 (LSM5 homolog, U6 small nuclear RNA and mRNA degradation associated)
- LSM6 (LSM6 homolog, U6 small nuclear RNA and mRNA degradation associated)
- MAD2L1 (mitotic arrest deficient 2 like 1)
- MBNL1 (muscleblind like splicing regulator 1)
- MCM10 (minichromosome maintenance 10 replication initiation factor)
- MCM2 (minichromosome maintenance complex component 2)
- MELK (maternal embryonic leucine zipper kinase)
- MIS18A (MIS18 kinetochore protein A)
- MKI67 (marker of proliferation Ki-67)
- NCAPD2 (non-SMC condensin I complex subunit D2)
- NCAPG (non-SMC condensin I complex subunit G)
- NCAPH (non-SMC condensin I complex subunit H)
- NME1 (NME/NM23 nucleoside diphosphate kinase 1)
- NUDT1 (nudix hydrolase 1)
- NUP93 (nucleoporin 93)
- OIP5 (Opa interacting protein 5)
- PBK (PDZ binding kinase)
- PLK1 (polo like kinase 1)
- PLN (phospholamban)
- PLXNC1 (plexin C1)
- POLE (DNA polymerase epsilon, catalytic subunit)
- POLE2 (DNA polymerase epsilon 2, accessory subunit)
- PPIF (peptidylprolyl isomerase F)
- PPIH (peptidylprolyl isomerase H)
- PRIM1 (DNA primase subunit 1)
- PTGS2 (prostaglandin-endoperoxide synthase 2)
- PTMA (prothymosin alpha)
- QDPR (quinoid dihydropteridine reductase)
- RGS2 (regulator of G protein signaling 2)
- RPA3 (replication protein A3)
- RRM2 (ribonucleotide reductase regulatory subunit M2)
- SC5D (sterol-C5-desaturase)
- SCD (stearoyl-CoA desaturase)
- SFPQ (splicing factor proline and glutamine rich)
- SHQ1 (SHQ1, H/ACA ribonucleoprotein assembly factor)
- SMC1A (structural maintenance of chromosomes 1A)
- SMC2 (structural maintenance of chromosomes 2)
- SMC4 (structural maintenance of chromosomes 4)
- SNRPD1 (small nuclear ribonucleoprotein D1 polypeptide)
- SNRPG (small nuclear ribonucleoprotein polypeptide G)
- SPARC (secreted protein acidic and cysteine rich)
- SPC25 (SPC25 component of NDC80 kinetochore complex)
- SPDL1 (spindle apparatus coiled-coil protein 1)
- SRSF2 (serine and arginine rich splicing factor 2)
- SRSF3 (serine and arginine rich splicing factor 3)
- SUV39H1 (SUV39H1 histone lysine methyltransferase)
- TACC3 (transforming acidic coiled-coil containing protein 3)
- TENT5A (terminal nucleotidyltransferase 5A)
- TEX30 (testis expressed 30)
- TFAM (transcription factor A, mitochondrial)
- TFPI2 (tissue factor pathway inhibitor 2)
- TFRC (transferrin receptor)
- TJP2 (tight junction protein 2)
- TMEM97 (transmembrane protein 97)
- TMPO (thymopoietin)
- TPSAB1 (tryptase alpha/beta 1)
- TPSB2 (tryptase beta 2)
- TPX2 (TPX2 microtubule nucleation factor)
- TRIP13 (thyroid hormone receptor interactor 13)
- UBE2C (ubiquitin conjugating enzyme E2 C)
- UBR7 (ubiquitin protein ligase E3 component n-recognin 7)
- VCL (vinculin)
- VRK1 (VRK serine/threonine kinase 1)
- ZWILCH (zwilch kinetochore protein)

Gene list: BRD-K12994359_Valdecoxib_HT29_24.0_h_177.6_um
